Food-Derived Apigenin Luteolin Introns GSE128097 2
Homo sapiens, Enrichr library RNAseq Automatic GEO Signatures Human

Study: GSE128097
Set type: genes differentially expressed between conditions of a GEO RNA-seq study

Up-regulated or higher (250):
ABL2 AC009299.4 AC010970.2 AC097374.2 ACTA2 AEN ANKRA2 ANKRD11 ARC AREG ARRDC4 ASB1 ASNS ATF3 B3GALNT2 B4GALNT2 BACE1 BAG5 BCL10 BCL2L1 BEND3P3 BHLHE40 BIRC3 BLCAP BLOC1S2
BMP2 BRPF1 BTG2 BX004987.1 C11orf24 C19orf25 CCDC92 CCND2 CCNT1 CD200R1 CD274 CDKN1A CEBPB CELF1 CERS5 CES2 CH507-42P11.8 CHMP1B CLASRP CLN8 CLP1 COBLL1 CPEB2 CPEB4 CRAMP1
CRY2 CSF1 CSNK1G1 CSRNP1 CTH CXCL8 CYFIP2 DCAF10 DDX41 DGCR8 DNHD1 DPYSL4 DUSP11 DUSP2 DUSP5 E2F7 EAF1 EDA2R EFNB1 EGR1 EHD1 EIF2B2 ELL EPHA2 ERRFI1
ETS1 ETV3 FAM241A FAS FBXL18 FBXO22 FBXW7 FBXW8 FDXR FEM1C FOS FOSL1 FOXJ3 FRG1DP FRMD8 FUCA1 GADD45A GCNA GDF15 GIT1 GPCPD1 GPR87 GPT2 GRPEL1 GRPEL2
HRAS IER2 IER3 IGDCC4 INPP1 IRGQ ITPRIP JUNB KCTD13 KICS2 KITLG KLHL21 LATS2 LENG8 LRATD2 MAFF MAFG MAP2K3 MAST4 MCL1 MDM2 MEF2D MID1IP1 MIDN MMRN1
MT-CO1 MT-CO2 MT-CYB MT-ND1 MT-ND4 MT-ND4L MT-ND5 MT-ND6 MT2A MTF1 MTG2 MTRNR2L1 MTRNR2L11 MTRNR2L12 MTRNR2L4 MTRNR2L8 MYL12A NADSYN1 NCKAP5L NECTIN4 NFAT5 NFKB1 NFKBIZ NINJ1 NME1-NME2
NR0B1 NR4A1 OGT P2RY11 PARD6B PARD6G PCDH17 PCDH7 PCSK5 PER1 PER2 PHC2 PHLDB3 PIDD1 PIM3 PLCL2 PLCXD2 PLEC PLK3 PMAIP1 PPP1R15A PPTC7 PRKAB1 PTCHD4 PTP4A1
PTPRE RAB39B RAP1GAP2 RBM14 RBM15 RBM4 RELB RGL1 RHBDF1 ROCK1P1 RP11-611O2.3 RP11-777B9.5 RRAD RRM2B SARS1 SAT1 SCAF4 SDC4 SERPINB5 SERTAD1 SESN1 SESN2 SH2B3 SIK1 SLC25A38
SLC30A1 SLC3A2 SLC7A11 SLFN5 SNIP1 SNRNP27 SNX18P12 SOCS4 SPRY2 ST3GAL1 STX6 SUSD6 TAB3 TAF3 TGFA TIGAR TMEM128 TMEM63B TNFAIP3 TNFRSF10B TP53I3 TP53INP1 TRAF4 TRIB1 TRIM26
TRIM4 TRIM66 TSKU TSPEAR UQCC4 USP36 UTP3 VWCE YRDC YTHDF2 ZBTB34 ZBTB43 ZBTB5 ZFAND3 ZFP36L1 ZMAT3 ZNF17 ZNF23 ZNF239 ZNF28 ZNF468 ZNF598 ZNF654 ZNF697 ZNF778

Down-regulated or lower (250):
PARP2, GINS2, HSPB1, HNRNPL, BUB1B, HSD17B11, CDKN2C, LRRCC1, CDCA3, MCM3, CFL2, KIF14, FADS2, TENM2, ACKR3, CXCL14, LASP1, SPC25, CCNA2, ZWINT, ZWILCH, PSD3, INTS8, RP11-73M18.2, MELK,
CCNB1, ANLN, RBBP7, ZMYM3, DCPS, SORBS3, LDHA, CDC25B, CRYZ, GLS, QPRT, SLC40A1, TOP2B, CAP2, NCAPD2, CUL4B, DLGAP5, GAS2L3, UTRN, ARHGEF39, CDKN3, SLC25A1, DCAF6, JPT1, CENPA,
EEF1A2, TLN2, PLK1, NCAPH, ARHGAP11A, CFDP1, TROAP, NDC80, HAUS1, H2AZ1, RHOBTB3, DPYSL2, SMARCA1, PIMREG, FOXN3, BMP4, UHRF1, APOBEC3B, MSH2, TUBA1C, DHRS2, KRT80, TUBA3C, CEP55, TCF3,
CCNB2, CCNE2, MCRS1, UBB, PSRC1, ZNF532, CSE1L, ANXA1, PSIP1, PLCXD1, MXD3, DEK, UGP2, SYNPO, HMGB3, ACTG1, TMEM14A, HMMR, TMPO, AURKB, DNMT3B, LCTL, BNIP3L, VDAC3, SFXN3,
MAP1B, CENPF, KIF20A, ANP32E, TENM3, PAFAH1B3, PLCE1, TCF4, CDC45, NCAPG, CHLSN, CKAP2L, DYNC2I2, TPM1, JADE1, UBE2C, GTSE1, SAPCD2, CDC20, IPO8, TGFBI, CCBE1, CYP24A1, ZSCAN31, TUBB3,
CALM1, PRKAR2B, FAM111B, MCM7, SAMD1, HLTF, KNL1, PRAME, MARCKSL1, RCAN3, ECI2, HMGN3, UACA, HMGB1, HNRNPH3, RARG, CALM2, CENPE, TRO, ESPL1, NUSAP1, CSDC2, TOP2A, ASPM, AMPH,
H2BC11, RRM2, NDRG3, MYBL2, SPAG5, TUBB2B, KIF4A, NASP, EPB41L1, CDC25C, PFN2, HJURP, KNSTRN, MYLK, TRIM6, SMARCB1, TTLL5, SMC4, NDUFS2, NEK7, GPD2, CREB3L1, MLLT11, SH3BP5, HNRNPA1,
IDH1, KIF2C, OIP5, FZD2, STMN1, RAB15, ACTR10, PPP1CC, HMGN2, DCBLD1, CENPM, PHF19, EMP3, PDGFC, RACGAP1, KIF11, TNS3, KIFC1, RAB31, KATNAL1, NREP, NNMT, TUBB, GPX8, DDAH2,
BUB1, KNTC1, CENPI, CCDC88A, TUBA1A, SNTA1, PRKD3, USP13, RBMX, FADS1, MVK, TUBA1B, STAT1, YWHAQ, ANXA10, H2AX, RP11-673C5.1, SHOC1, PMF1, MTUS1, MCM6, AURKA, KDELR3, HDGF, PPP2R5D,
HNRNPA2B1, PTMA, PFKP, SPTBN1, NEK2, AP1M2, CARHSP1, HNRNPDL, PALM3, CBX2, HNRNPD, CLSPN, TGFB2, UNC13D, CDCA2, INPP4B, ANP32B, ATXN1, DBN1, SSX2IP, PIF1, DEPDC1B, UBE2S, ADH5, LMNB1
